Set: LJP005 SKBR3 24H-CP466722-10
Species: Homo sapiens
Database: Enrichr library LINCS L1000 Chem Pert
Set type: genes differentially expressed after treatment with a drug or compound
Resource: https://clue.io/

Up-regulated or higher (71):
- AARS1 (alanyl-tRNA synthetase 1)
- AMIGO2 (adhesion molecule with Ig like domain 2)
- WARS1 (tryptophanyl-tRNA synthetase 1)
- RAB11FIP2 (RAB11 family interacting protein 2)
- SAT1 (spermidine/spermine N1-acetyltransferase 1)
- DDIT3 (DNA damage inducible transcript 3)
- TSC22D3 (TSC22 domain family member 3)
- ACSL1 (acyl-CoA synthetase long chain family member 1)
- LETMD1 (LETM1 domain containing 1)
- LBH (LBH regulator of Wnt signaling pathway)
- CLIC4 (CLIC family member 4)
- N4BP2L2 (NEDD4 binding protein 2 like 2)
- MARF1 (meiosis regulator and mRNA stability factor 1)
- ITPR3 (inositol 1,4,5-trisphosphate receptor type 3)
- ZMYM2 (zinc finger MYM-type containing 2)
- RBM6 (RNA binding motif protein 6)
- PSAT1 (phosphoserine aminotransferase 1)
- H1-0 (H1.0 linker histone)
- ACKR3 (atypical chemokine receptor 3)
- USP34 (ubiquitin specific peptidase 34)
- GARS1 (glycyl-tRNA synthetase 1)
- RSRP1 (arginine and serine rich protein 1)
- STK39 (serine/threonine kinase 39)
- IFRD1 (interferon related developmental regulator 1)
- VEGFA (vascular endothelial growth factor A)
- SNHG32 (small nucleolar RNA host gene 32)
- NUPR1 (nuclear protein 1, transcriptional regulator)
- RPS6KA2 (ribosomal protein S6 kinase A2)
- CRYBG1 (crystallin beta-gamma domain containing 1)
- STC2 (stanniocalcin 2)
- ANKRA2 (ankyrin repeat family A member 2)
- WDR45 (WD repeat domain 45)
- AGR2 (anterior gradient 2, protein disulphide isomerase family member)
- USP3 (ubiquitin specific peptidase 3)
- APOD (apolipoprotein D)
- RXYLT1 (ribitol xylosyltransferase 1)
- CAV1 (caveolin 1)
- ZNF91 (zinc finger protein 91)
- SLC38A2 (solute carrier family 38 member 2)
- SLC31A2 (solute carrier family 31 member 2)
- ASNS (asparagine synthetase (glutamine-hydrolyzing))
- MTUS1 (microtubule associated scaffold protein 1)
- KDM3A (lysine demethylase 3A)
- CTH (cystathionine gamma-lyase)
- CIAO3 (cytosolic iron-sulfur assembly component 3)
- PHGDH (phosphoglycerate dehydrogenase)
- TRIB3 (tribbles pseudokinase 3)
- CDK19 (cyclin dependent kinase 19)
- PGLS (6-phosphogluconolactonase)
- GOLGA5 (golgin A5)
- PTPN12 (protein tyrosine phosphatase non-receptor type 12)
- CDK5RAP3 (CDK5 regulatory subunit associated protein 3)
- CARS1 (cysteinyl-tRNA synthetase 1)
- SLC5A3 (solute carrier family 5 member 3)
- TRIM2 (tripartite motif containing 2)
- PCK2 (phosphoenolpyruvate carboxykinase 2, mitochondrial)
- GDF15 (growth differentiation factor 15)
- KHDC4 (KH domain containing 4, pre-mRNA splicing factor)
- SARS1 (seryl-tRNA synthetase 1)
- FAM13A (family with sequence similarity 13 member A)
- HNRNPDL (heterogeneous nuclear ribonucleoprotein D like)
- MBNL2 (muscleblind like splicing regulator 2)
- OGT (O-linked N-acetylglucosamine (GlcNAc) transferase)
- DDIT4 (DNA damage inducible transcript 4)
- PTX3 (pentraxin 3)
- CSAD (cysteine sulfinic acid decarboxylase)
- SEL1L (SEL1L adaptor subunit of SYVN1 ubiquitin ligase)
- CTDSP2 (CTD small phosphatase 2)
- ADGRG1 (adhesion G protein-coupled receptor G1)
- TRAF5 (TNF receptor associated factor 5)
- PRP4K (pre-mRNA processing factor kinase PRP4K)

Down-regulated or lower (67):
ADH1B, ALDOC, AQP1, ARPC1B, C3, CCL2, CDC25A, CFB, CLU, COL1A2, COL6A2, CORO1A, CPB1, CXCL8, DCK, DHCR24, DHRS2, EIF5A, F12, FABP5, FCER1A, FGFR3, FOXG1, GATM, GPI,
GPX3, HIGD1A, HLF, HSP90AB1, ID2, IFI30, IGKC, IGL, IGLL3P, IGLV2-23, JCHAIN, JPT1, KCTD12, KRT6A, KRT6B, LAPTM4B, LRIG1, LTF, LYZ, MAGEA3, MYB, MYBL2, NBL1, NMU, PCCB,
PFKP, PITX1, PPIF, RRM2, SCARB1, SDC2, SERPINA1, SKP2, SLPI, SNRNP25, SPP1, TACSTD2, TAGLN2, TCF4, TFRC, TNFAIP3, TRIP13
